Organism: Homo sapiens
Source: Enrichr library LINCS L1000 Chem Pert
Set type: genes differentially expressed after treatment with a drug or compound
Resource: https://clue.io/

Up-regulated or higher (25):
AKT1, ASIC2, CCND2, CDC14A, CDKN2D, CEP76, CFLAR, COCH, CPD, DNAJC6, F3, IGHM, KAT7, KHDRBS3, KIF17, L1CAM, MLEC, NRSN2, NRTN, PLCE1, PPIL2, PRY, PTGDR, SIGLEC8, ZNF10

Down-regulated or lower (10):
- ABHD5 (abhydrolase domain containing 5, lysophosphatidic acid acyltransferase)
- ALDH18A1 (aldehyde dehydrogenase 18 family member A1)
- AP1M2 (adaptor related protein complex 1 subunit mu 2)
- CIB2 (calcium and integrin binding family member 2)
- DLEC1 (DLEC1 cilia and flagella associated protein)
- HFE (homeostatic iron regulator)
- PRKACA (protein kinase cAMP-activated catalytic subunit alpha)
- RAI14 (retinoic acid induced 14)
- RSRP1 (arginine and serine rich protein 1)
- WDR26 (WD repeat domain 26)

Gene list: CPC012 PC3 24H-km00799-10.0
